Organism: Homo sapiens
Source: CM4AI KOLF21J CRISPRi Gene Perturbation Atlas, Harmonizome

Up-regulated genes (225):
ELOA, GPR12, ZACN, MAGEA2B, VEGFD, CEBPA, CHST13, MACROH2A2, GPR162, MLX, PRLH, RHOJ, APOBEC4, RFX6, CPHXL2, C11orf91, NOMO1, CPHXL, NME8, DMP1, TTLL13, DSG1, SLX1B, GALNT15, TRPC7,
PRSS3, CNTN2, MYO16, TRADD, ERICH6B, EPOP, ANKRD2, TP53, DNAJC5B, CD226, ZNF593OS, RSRC2, TBX3, PKD2L1, MYF5, PHOSPHO2, APOL6, ARHGDIB, CD2BP2, HMX1, TFEB, RP1, DENND6B, CDT1, TLCD1,
ZNF835, APOM, RPL13A, ZBED6, GPX5, DYNLRB2, MIXL1, C7orf33, OR2A7, TBC1D10C, ACSS2, FGL2, MAT1A, TMEM229A, TSNAXIP1, C20orf144, LRRC56, CCN3, INCA1, PLS3, TXNDC8, LOC122539214, C20orf204, TRAPPC10, SRPK3,
FAM168B, TP73, C1orf105, JAKMIP3, MROH2A, HES5, MMP28, BIN2, IRX1, CLEC18C, CFAP52, CTSF, ADAR, HTD2, TYW2, TGM3, KLK2, SERPINB8, ELAVL3, SPATS1, HNF1A, EXTL1, TEX48, TM4SF19, LYST,
SLC13A2, TMEM165, UPB1, HES3, CCL25, SASH3, LIX1, OR13C3, STKLD1, CA4, TBC1D28, CNTNAP4, SHBG, WFDC5, EFCC1, ANKRD34A, DYDC1, SLC28A1, NHLH1, GIP, HIPK1, GP1BB, FAM167A, RASAL3, ZNF441,
SPAM1, NLRP10, CPED1, PCYOX1L, CACNA1H, MEIOSIN, SLC6A2, SLC34A2, AKAP14, NDP, INTS3, OSTN, ZNF717, ST8SIA4, EDN1, AIFM3, PIMREG, WFDC1, TBPL2, ROPN1L, PON1, PDYN, TMEM31, WDR93, GTF2A1L,
GAGE10, C19orf84, ZNF331, ALX1, CRYBA1, CHRDL2, BTN3A2, CCR3, IGFL4, PRRT4, KCNK7, IDH1, LGI1, TAT, UNC13C, HPS3, ANXA10, WNT9B, MRPS9, LMOD2, KIAA1755, SERPINE1, ACOX2, CRTC3, TAS2R42,
IFIT1, CLDN2, KRTAP5-2, SKOR1, DISP3, TJP1, HP1BP3, SERPIND1, HBZ, OR6F1, CXorf58, TRAK1, LOC102724877, CFAP299, PCDHA7, ETFDH, SLC39A5, EFCAB12, PCDHB13, PRSS21, EPCIP, ARHGEF26, ADGRE2, TRH, FNDC8,
CA1, TEX101, CACNG2, KCNH3, FATE1, TEX38, NPY5R, RAET1E, MYMK, DOK7, PDCD1LG2, TTC24, ISYNA1, KCNAB3, MYL11, ADGRG1, POFUT1, TANGO6, DOCK6, PGA5, TEX26, IL31RA, SLC5A2, NUSAP1, ACOT1

Silenced gene: PEAK1
